Organism: Homo sapiens
Source: Harmonizome dataset LINCS L1000 CMAP CRISPR Knockout Consensus Signatures
Set type: gene perturbation
Association: gene-gene associations by differential expression of gene A following perturbation of gene B
Measurement: gene expression by L1000 assay

Increased expression (249):
DNAJA3, EXT1, GNG11, SLC38A1, ARNT2, TXNDC9, XIC, TGFBI, LUM, GREM1, ALCAM, RAB29, STC2, HSPA1A, MICAL2, TMSB15A, CD52, GPNMB, PXDC1, DCLK1, KCNS3, MIR22HG, ISG15, LIMCH1, IFT25,
HMGCS1, H2BC12, ADIRF, UCP2, HSPA6, GNAS, TRIB3, MNAT1, SCUBE2, SLC30A1, AQP3, PHTF2, FRZB, CYP4B1, IFI27, SGK1, ARMCX2, CD40, PLA2G4A, FGFR2, ZNF395, CLC, ENC1, KAT2B, DYNLL1,
MAFB, BANP, TIMP1, CXCL9, GUCY1A1, CRYM, SNAI2, VAMP1, ARHGAP29, TSPAN13, MOB4, IRF7, MX1, SMYD2, TCTA, GEM, EPHA4, CHMP4A, TMED5, GLRX2, RAP2A, RPS27L, CPB1, ITGBL1, EIF2AK3,
QPCT, HEY1, MLPH, CTNNAL1, DPM1, ZBTB18, MT1M, SH3BP4, CYP2B6, IRF9, LY96, JCHAIN, GLS, MAP2K1, C4BPA, HSD17B6, SQLE, BRD4, CYB5R1, HSPH1, PENK, PCDH17, SERPINB8, ALOX5, DEGS1,
VEGFA, IL7R, IFI30, CFB, PDGFC, NGRN, LMO3, MAF, SLC19A2, SELENBP1, MAGEA3, EVI2A, COL11A1, ITGAV, CCND2, LRRC17, CP, UGT2B28, BCHE, SCGB1D2, CXCL14, PPP3CA, RGS4, FGF13, HCRT,
HMGN3, TCEAL4, SARAF, ORC4, FEZ1, GBP1, COXFA4, STAT1, CXCL13, ANOS1, RRAGC, IFI6, PDZRN3, SMAD7, COL14A1, PAX5, NIBAN1, TYROBP, PTPRM, NNMT, HSPE1, WASHC4, GOLIM4, INHBA, SLIT2,
DHCR24, FCN3, WARS1, SNRPG, GPR137B, MYH10, IFI44L, CYFIP2, CAMSAP2, PFDN4, IFIT1, MRPL13, OXSR1, BEX4, FKBP4, UNC50, HAT1, ERBIN, ENTPD1, GBA1LP, CCNA2, DOCK9, CSRP2, SLC38A2, PLIN2,
OSTM1, QSOX1, NIT1, ABCC4, ENPP4, PDGFRA, NUPR1, SOCS1, MANF, LSM5, BBX, STARD7, ACVR1, ABAT, DDIT3, ARMCX3, TMEM106B, METTL5, PCP4, YTHDF1, SGCE, RAB1B, GUCY1B1, TP63, MLLT11,
SIKE1, SCGB2A2, LRP4, SMC1A, ANXA3, ACP5, ARG1, TAP1, MXRA7, CCL19, LIMS1, SLC27A3, ST6GALNAC5, PTS, NEDD9, PEA15, CDKN1A, NHS, ADAMTS1, PLEKHM1, COX17, POU2AF1, CYP1B1, TMEM131, ZNF148,
FOXF2, CYP2E1, AOPEP, ATG3, PSMA2, RASGRP1, NMRK1, OSBPL10, AXIN1, IFI44, CD36, IL1R1, RPA3, CDH11, LDB1, GREM2, FOXA1, SFTPC, CTSL, MPC1, EPHA3, SLBP, LAMP3, SOX9

Decreased expression (250):
RARRES1, SFRP1, CXCL5, PLIN3, TFF1, AOC1, CRYBG1, LGALS13, MGP, GUCY2C, RAB25, PROM1, CHGB, TCN1, SLC2A5, AKR1B10, PLA2G2A, ERAP2, NCK1, GMDS, OXA1L, CAMK2N1, PEG3, ATP8B4, SERPINB6,
SLC27A2, EREG, VNN1, RPS4Y1, DDR2, MGLL, LTA4H, SELENOP, MEN1, FERMT1, DLK1, BAMBI, YBX3, GABRP, DEFB1, ADAM28, PMM2, CDA, XPO7, SPINK2, GALNT12, SEMA3B, ALDH1A1, ETHE1, CREG1,
HOXB6, NSDHL, TNFSF10, SRPX2, RPL14, CD58, SERPINB1, BSPRY, COG7, ACTB, PRPF4, AK4, TBC1D1, SCD, TARBP1, PODXL, NPIPB3, RAB11FIP1, GYPC, EEF2, PGD, PCSK1, GLUL, EPRS1, ME2,
ZFP36L2, ODAM, SNX10, CEACAM1, IFITM2, COL15A1, DHRS2, RPL36, RHOBTB3, UQCRC2, CLDN8, ALOX5AP, LGALS3BP, ZW10, ABHD17B, PI3, SRC, DEPP1, RSL1D1, DLST, CASP10, THBS4, SNAP25, GCNT3, MTMR11,
NIP7, ATP1A1, CTSZ, LOXL1, B4GALT6, INAVA, CAPZB, EAF2, TUBB2A, LGALS4, IGFBP6, PRR5, EIF3K, LAMB1, IMPDH2, SKIC8, MAP2K6, CILP, EIF4B, GFPT2, ID1, CLEC11A, IGFBP4, LIG1, AGR2,
KLF6, P2RX4, CYBA, CAPNS1, SERPINB3, FLI1, GPATCH8, NKX2-1, TRIB2, EEF1A2, OLFM1, TUBB3, RUVBL2, NPM1, MAP7, CXCL3, TGFBR3, PIP5K1B, PITX3, PRPF39, IGF2BP3, VDAC1, ACTA2, TRPM3, CLCA4,
TPX2, PRMT1, NOP53, TACC1, FCGBP, CTSG, ITSN1, NRN1, COPS7A, LGALS9, HSD11B2, FLT3, GUSBP3, MIA, TBC1D16, TPM2, MAP3K5, MMP7, MEG3, CALML4, ATP5MC2, SCNN1A, CREB3L2, VILL, DNMBP,
TAOK3, PGAM1, GDI2, EDN3, NR2F2, TST, KLK6, FOSL1, PRDX1, PPP1CC, ALDH18A1, ETFB, AKR1A1, CAPRIN1, LAPTM5, FMO2, CYFIP1, ARPC1A, UBXN7, ABLIM1, GAS1, DKK1, PDE4B, EPB41L3, ZNF264,
DNMT3B, LRRC37A3, IMPA2, IL18, EMX2, CLPX, LAMA4, GALNT14, DHRS9, OPHN1, EHBP1, RHOA, FCGRT, HOXB7, SLC25A37, TMC5, MEIS1, ZNF185, IGBP1, PTBP3, ENO2, NQO2, AZU1, UBE2G2, KDELR3,
IGLL1, HAUS4, FGF9, DPEP1, COPA, ARHGAP32, GPX3, PRL, ARID4A, S100A7, RNASE2, FABP7, DIRAS3, RBM34, SAV1, USH1C, YIPF5, TAF12, SERPINA5, BSG, HSD11B1, FLNA, KLK10, MUC4, PLAUR

Gene list: GNB5
guanine nucleotide binding protein (G protein), beta 5. Heterotrimeric guanine nucleotide-binding proteins (G proteins), which integrate signals between receptors and effector proteins, are composed of an alpha, a beta, and a gamma subunit. These subunits are encoded by families of related genes. This gene encodes a beta subunit. Beta subunits are important regulators of alpha subunits, as well as of certain signal transduction receptors and effectors. Alternatively spliced transcript variants encoding different isoforms exist. [provided by RefSeq, Jul 2008] (NCBI Entrez Gene Database, 10681)
Link: https://ncbi.nlm.nih.gov/gene/10681
